Gene set: Levofloxacin-739 mg/kg in Water-Rat-Heart-1d
Species: Rattus norvegicus
Database: Enrichr library DrugMatrix
Set type: genes differentially expressed in rat or human cells and tissues after a compound
Resource: https://ntp.niehs.nih.gov/drugmatrix/

Up-regulated or higher (279):
Abcb6, Abra, Acadl, Acadvl, Adam15, Adamts1, Adora3, Afg3l2, Agrn, Akap17a, Alas2, Amfr, Ankmy2, Ankrd10, Ankrd13c, Anxa1, Aoc3, Ap2m1, Araf, Arap1, Arhgap21, Arhgef3, Arl2bp, Atf3, Atp1b1,
Atp6ap2, Atp6v0b, B3galnt1, Bag3, Baz1b, Bnip3l, Bola1, Brox, Btf3, Btg2, Carhsp1, Cav1, Cavin2, Cavin3, Ccl6, Ccng1, Cdc50a, Cdipt, Cdk11bl1, Cebpd, Chchd3, Chmp5, Cic, Cipc, Clic2,
Clk4, Cnn3, Cnot10, Col6a3, Commd8, Cops4, Cops6, Coq10a, Coq7, Cox7b, Cpt1b, Cr1l, Ctla2a, Ctnnal1, Ctsf, Dab2ip, Dcn, Ddi2, Depp1, Diaph1, Dlc1, Dnajc15, Dram2, Dusp11, Dync1i2,
Dync1li2, Ece1, Echdc2, Eef1b2, Ehd1, Ehd2, Eif3h, Emc10, Emcn, Enc1, Enpep, Esam, Etfb, Fabp4, Fahd2a, Fam76a, Fam98a, Fbxo11, Fcgrt, Fgl2, Flna, Fmc1, Fos, Gbe1, Glod5,
Glul, Gnb1, Gpc1, Gpcpd1, Gpihbp1, Gpx3, Gstp1, H1f0, Hbs1l, Hhatl, HIAT1, Hmgn1, Hspa8, Htra3, Icam2, Id1, Itga7, Itgb1bp2, Itpa, Jam2, Kank1, Kcnt1, Kdelr1, Kdelr2, Klf4,
Pnp, Lamb1, Laptm4b, LOC120101643, LOC494529, Lrp1, Ltbp4, Mfn2, Mgmt, Mgp, Mknk1, Mlip, Mrpl16, Mrpl28, Mrps35, Mtarc2, Myh11, Ncoa1, Ndufa10l1, Ndufa5, Ndufb11, Neurl2, Nfib, Nlgn2, Nme2,
Nomo1, Nop53, Nrep, Nsun2, Oas1k, Obscn, Ostf1, Pacc1, Park7, Pcolce, Pdlim3, Pecr, Per1, Pitpnb, Pkig, Plat, Plcg1, Pmp22, Pmpca, Pmvk, Popdc2, Prodh1, Prph, Psmb10, Psmb4,
Psmc1, Psmc2, Psmd13, Psmd2, Psmd4, Psme2, Ptgis, Ptp4a3, Pxmp2, Rab11a, Rab11fip5, Ramp2, Rarres2, Rbbp6, Rbbp7, Rbm18, Rcn3, Resf1, Rhoa, Rhoc, Rnpep, Rpl12, Rpl21, Rpl23, Rpl32,
Rpl39, Rps10, Rps11, Rps15, Rps17, Rps19, Rps20, Rps3a, Rps6, Rps8, Rsrc2, S100a13, S100a16, S100a4, Samm50, Scn7a, Sdhb, Serbp1, Sert1, Sf3b2, Slco2b1, Smad5, Snx33, Son, Sorbs1,
Sparc, Sparcl1, Sptlc1, St3gal6, Stk10, Sub1, Sugp2, Sult1a1, Tacr1, Tagln2, Tbca, Tcea3, Tcp1, Tgm2, Tgoln2, Timm10, Timp4, Tle5, Tmcc2, Tmed9, Tmem134, Tmem147, Tmem204, Tmem252, Tmem256,
Tmem38a, Tmem50a, Tmod3, Tns1, Tpm2, Tppp3, Tpt1, Trappc13, Triobp, Tspan3, Txnip, Tyrobp, Uba2, Ube2j2, Ubl3, Uqcc2, Uqcrh, Urod, Use1, Vegfa, Vim, Wtap, Xirp1, Xpo7, Ybx3,
Ythdf1, Zdhhc16, Zfp330, Zfp36l2

Down-regulated or lower (321):
Abca1, Acaa2, Acadm, Acads, Acot13, Acox1, Acsl1, Acta1, Actn2, Adprhl1, Agl, Ak3, Akr1a1, Akr1b1, Aldh6a1, Alpk3, Anapc5, Ankrd46, Anxa5, Aqp7, Arid2, Armc10, Atad1, Atp5f1d, Atp5mc1,
Atp5mc2, Atp5mc3, Atp5mf, Atp5pb, Atp5po, Atp6v1c1, Bckdk, Bola3, Brd2, Bri3, Bsg, Btbd1, C1h19orf12, C1qbp, Calm2, Calm3, Canx, Casq2, Cavin1, Ccdc47, Cd1d1, Cd36, Cd63, Cd74, Cdc42,
Cdk19, Chpt1, Cisd1, Ckm, Clpx, Clu, Coa5, Copb2, Cox5a, Cox6a2, Cox8b, Cpd, Cpt2, Crat, Cryab, Cs, Csde1, Ctbp1, Ctdsp1, Ctsd, Cuta, Cxxc5, Cyb5b, Cycs, Dcxr,
Ddx6, Dhrs7c, Dnlz, Dsp, Echs1, Eci3, Eef1g, Efnb3, Efr3a, Egln1, Egln3, Ehd4, Esd, Fblim1, Fbxo6, Fbxw11, Fech, Fh, Fhl1, Fhl2, Fitm1, Fth1, G0s2, Gabarap, Gdi2,
Gfm1, Gja1, Gmpr, Gnat3, Golga4, Grpel1, Gspt1, Gyg1, Gypc, Hacd1, Hadh, Hadhb, Hcfc1r1, Hfe, Hibadh, Higd2a, Hk1, Hltf, Hopx, Hprt1, Hrc, Hsbp1, Hspa5, Hspb6, Hspb7,
Hspb8, Hspe1, Idh3a, Idh3g, Idi1, Igfbp5, Immt, Inpp5a, Iqsec2, Itm2c, Jup, Kansl2, Kiaa1191, Lage3, Ldha, Ldhal1, Ldhb, Lias, Lix1l, Lmod2, LOC312678, LOC690109, Lrpprc, Lynx1, Macrod1,
Maf1, Mbd3, Mcrip2, Mdh1, Mdh2, Mef2a, Mgat1, Micos10, Mims1, Mpc1, Mrfap1, Mrpl17, Mrpl18, Mrpl45, Mrps14, Mrps18b, Mrps23, Mrps5, Mtch2, Mtx2, Myadml2, Myl3, Mylk3, Nap1l4, Ndrg4,
Ndufb10, Ndufb5, Ndufs7, Ndufv2, Nedd4, Nipsnap1, Nnt, Nptxr, Nudt4, Ola1, Oxa1l, P4hb, Pabir1, Pacsin2, Pacsin3, Pcca, Pcmtd2, Pcsk6, Pde4dip, Pdk1, Pdk2, Pdp1, Penk, Perp, Pfkm,
Pgam1, Pgk1, Pgm1, Phb2, Phospho1, Pla2g5, Plec, Plekhb2, Pln, Plpp3, Plpp7, Pmm2, Pnpt1, Pole4, Popdc1, Ppa1, Ppif, Ppp1cc, Ppp1r14c, Ppp1r18, Ppp1r3c, Ppp2ca, Ppp2cb, Ppp2r1b, Prdx1,
Prdx2, Prkar2a, Psma1, Psme1, Ptges2, Ptgr2, Ptpa, Pts, Puf60, Rab11b, Rab3a, Rack1, Raly, Rangrf, Rcan2, Retsat, Rhot1, Rnasek, Rnf128, Rnf7, Rpl10, Rpl10a, Rpl29, Rpl6, Rpsa,
Rrad, Rraga, RT1-Da, Rtl8a, Sar1b, Schip1, Scn1b, Scoc, Sdcbp, Sdhd, Selenop, Serf2, Sgcb, Slain2, Slc12a7, Slc16a1, Slc25a20, Slc25a3, Slc25a4, Slc27a3, Slc35f5, Slc38a2, Slc48a1, Slc6a8, Smim7,
Smyd2, Snw1, Snx3, Sod2, Sorbs2, Spink8, Srsf5, Stmp1, Suclg1, Tceal9, Tfrc, Timm17a, Timm23, Timm8a1, Tmed2, Tmem126a, Tmem14c, Tmem50b, Tmem65, Tmem82, Tnfsf12, Tnni3k, Tpm1, Tpm4, Trak2,
Trim28, Trim72, Tsc22d1, Tsc22d4, Tuba1b, Ube2b, Ucp2, Ugp2, Uncx, Uqcc1, Uqcrc2, Usp14, Vdac2, Vdac3, Vegfb, Vps29, Wsb2, Ywhah, Zeb1, Zfand6, Zfp462
